Organism: Homo sapiens
Source: Enrichr library L1000 Kinase and GPCR Perturbations
Set type: genes differentially expressed after knockdown, knockout, mutation or overexpression of the named gene
Resource: https://clue.io/

Up-regulated or higher (300):
WIZ, SEMA3D, GAB1, MTNR1A, CASP10, ZC3H7B, PHKG1, SLC16A7, MED12, CCNP, TEX28, MEF2C, PLD2, RAB40C, TBC1D22B, PLAAT2, DCAF10, AKAP5, ZNF324B, TECTA, NCR2, ARSB, ZNF556, RERGL, ZKSCAN8,
HTATSF1, EPB41L5, PKNOX1, TAOK3, SNX27, MMP28, KANSL1L, CHPF, ZFYVE26, TUB, ZNF696, YEATS2, REM1, IFIH1, DIRAS2, KRTAP1-3, WSCD2, LY96, ERC1, LOC254896, C22orf31, FRS2, MTFR1, MAU2, KIF25-AS1,
SH2D3C, RASSF4, ABO, LOC100130741, THAP3, CCIN, CPB1, TUT1, DHX34, HTR7, GRTP1, CNOT6, MAGI1, EPB41L4A, GDAP1, ATP8B3, ITSN2, USP34, KCNV1, EVI5, TAAR3P, TLX3, DSTYK, RMDN1, NHLH2,
PRX, RXFP3, IKBKE, NDOR1, SPMAP2, DPY19L2P2, PSMB2, B3GALT1, CNGB1, KCTD3, EPCIP, PCDHGA11, C8orf44, PCDHB11, FASTKD4, WDR45B, SPAM1, DPYS, CDC16, PPP1R1A, ZNF154, SOX1, SLC34A1, PPP1R17, CIITA,
MED31, ANKRD53, ATPAF2, GK2, ARR3, MAPRE2, CCT8L2, PRM2, CTLA4, DELEC1, ATF7, BTG4, DMPK, SOX14, SPATA31F2P, ARB2A, LOC729799, E2F2, ZNF480, SCRN3, ELL, MYH7B, COPA, RGP1, DTNA,
ADAM3A, FLJ42627, RNASE3, GAB2, SLC2A11, ALDOAP2, ABCC5, DNAJC13, LBX1, RUNX1, BMP8A, OVOL1, NAT8B, HOXD12, CRYBG2, ARTN, DSCR4, ZNF549, YOD1, TMEM204, KRT33A, SMO, MARCHF2, FRK, PWP2,
ZNF224, ZNF695, ERMAP, NACA2, RAPGEF3, TNFRSF4, SLC25A32, NOLC1, GRIK4, ALX4, SLC11A1, AHNAK, ZNF395, EPB41, KCNE1, ART4, NPBWR2, FOXE1, UBQLN4, MAGEC3, RBBP9, LINC01963, NYX, MYCT1, RS1,
KRTAP2-4, SIKE1, CST7, VPS54, PPARA, ZBTB7B, COQ9, H6PD, TRIM15, SUPT7L, STIM1, SPRYD7, H4C7, TAS2R9, RALGAPA1, GRID2, ALMS1, IGLV6-57, CRHR2, CROCCP3, HTR3A, ZER1, DCAF17, GNAT2, ZNF675,
OR1F2P, HBBP1, PLEKHO2, IL12RB1, OTOF, NAGA, ARHGEF15, FBXL8, GUCY1B2, ZNF749, SPIN2A, ZNF701, PIWIL2, TIAM2, PITPNM3, SLC13A1, BICDL1, SPATA6L, CDC27, MAP3K13, PAH, NR2E3, ESRRB, TSPAN32, MYBPH,
HCG4B, RAD50, SMG7-AS1, SAMD9, VPS13A, CFAP44, PDX1, LATS1, IREB2, MIR622, TNNI3, CACNA1B, UBA5, TUBB1, LFNG, SIRT4, FSTL4, VENTXP1, KISS1, CBX6, TKFC, GABRQ, AHDC1, UBXN2B, NR2F6,
NEUROG3, TRPC2, WARS2, ARID3A, SERPINA1, ALDH3B2, HMGCR, TAS2R13, CEP295, ETV2, POU3F4, LPAR2, SEMA4G, TRIM23, DCAF4, DUX4L8, RUNX2, MIR600HG, ADRA1D, LAS1L, IGHMBP2, OR2J3, BTBD8, PDE12, RASSF8,
KLHL12, SLC39A9, PCDHGA3, ENTREP2, IL15RA, RAD52, SI, CYRIB, ZNF702P, KITLG, H4C13, LDAH, TAS2R10, EGF, AHCYL2, FADS2, PRDM10, ZFC3H1, MTUS2, ALPK1, TTLL5, MAPK4, CYTH4, AFF3, ST18

Down-regulated or lower (300):
NOP56, KHDRBS1, CRYGC, CDC7, ANAPC15, PKD2L2, DDX28, RPLP1, TMEM186, FASLG, CYP7B1, INPP5E, PARD3, TLE1, ATG4B, ZDHHC7, MKRN3, MAP1LC3C, MKI67, DNM1, TIMM10B, CTH, PNP, ENAH, SEMA4F,
TINF2, PSMC3IP, CFL1, TSG101, SIPA1L3, CYB5R3, TPI1, PRIM1, MTIF2, MSH6, PANK2, RPL22, LDB1, TMEM222, MRPL9, DOHH, RPL19, TRMT1, BIRC5, SIRT1, PEX5, CSNK1G2, MAP2K1, CHUK, HJURP,
TRAF6, KIF2C, DPH5, EGR3, ZNF35, FLOT2, MADD, RPL13, CLP1, MTDH, SLC38A2, KIF2A, SLC75A1, STMN1, SNAPC5, ARFGAP1, KCNAB3, HMG20B, HEATR1, CACYBP, SIX5, PSMB5, ECT2, CBLB, GNAS,
CDC25A, TTK, KIF13B, PABPC3, CELSR3, BRCA1, RIPPLY3, TOP3A, DPH2, SFXN3, NCAPH, EXOC6B, POLR2L, EMID1, UBE2E1, CELF1, PPID, ITGB5, RPSA, NSL1, U2AF2, ANKHD1, JPT2, HAND1, AMDHD2,
HINT1, NEDD9, DAZAP1, UTP18, NOL6, RPS2, GRK6, SUCLG1, DCAF1, MFF, LYN, OGFOD2, PARP6, NLE1, TUBA4B, ATP8A2, EIF4G2, NSA2, AAGAB, TUBB4B, DNAJA1, RBM22, TFCP2, FAM204A, DNALI1,
CCN2, MRPL17, UCP2, CDK5RAP1, MMP19, MINDY3, PPP2CA, RPL14, MTMR14, SOCS3, LBR, COPS8, SMYD5, SPHK2, NEK2, KAT5, CDC23, GIPC1, GINS3, HS3ST1, PCIF1, XPO6, TMEM9B, HMMR, FAM89B,
MUL1, TYMS, KLHL20, PPP4C, RPP30, LIFR, MBIP, UBE2A, BANP, TSC22D2, CUL2, ARPC4, CDK19, HILPDA, CCND1, RPN1, CHST3, SOD3, POU2F1, IL3, SLC39A1, CENPN, ZNF639, BUB3, KIFC1,
NUP88, ERGIC3, MLEC, TESPA1, TMX4, BSN, ASIC4, TKT, RFC5, PAGR1, DBNDD1, CENPA, NUP93, PPM1F, FRG1, METAP1, ARHGAP45, SNHG14, PTTG1, TOP2A, PGRMC1, CERS2, DDX19A, PKN1, MARK4,
CHKA, MBOAT7, AGTR2, MRPS35, MAP4K2, CCDC9, NCLN, B3GAT3, SULT1E1, ABRAXAS2, LSM2, PHF8, DUS2, DDX47, FAAP100, HMGXB3, PSMD6, PROSER1, PCBP2, FGF2, CCNB1, TULP1, TCP10L3, PRC1, SRBD1,
MEN1, SOX4, EEF1G, CCDC22, SLC18A1, XRCC1, CNPY2, TMEM126B, CDK2AP1, CDC20, PKMYT1, RBM10, GP9, SLC25A38, MIS18A, TMEM62, MRPS14, PCDH9, VAPB, APOL6, RBL1, BAP1, BRD1, NUP54, EXOSC2,
ROBO4, ASPM, RTCB, STRAP, UBXN6, STIL, CTNNA2, NEK4, POLR2C, CHTOP, PPRC1, SNRPB, GPR25, BRMS1, GNA14, ADM, YIF1B, DLL3, RHBG, NFRKB, NENF, ATP6V0C, DXO, TIAL1, INVS,
SNRNP27, BLMH, GGCX, LGR5, RBM34, GDF15, CCRL2, TRIM32, FOXM1, PCOLCE, NAA60, SLC6A16, RSL24D1, FAU, C1orf159, MBD2, FKBP8, KIF11, PHLPP2, KRT84, TRMO, UMPS, ZMYM5, PKIG, GTF3C2

Gene list: NMUR2 knockdown 96h A549
